Gene list: CB-36-TO28_10uM
Species: Homo sapiens
Database: Harmonizome dataset NIBR DRUG-seq U2OS MoA Box Gene Expression Profiles
Description: Dose=10uM, [(9Z,19Z,21Z)-2,15,17,27,29-pentahydroxy-11-methoxy-3,7,12,14,16,18,22-heptamethyl-26-[(E)-(4-methylpiperazin-1-yl)iminomethyl]-6,23-dioxo-8,30-dioxa-24-azatetracyclo[23.3.1.14,7.05,28]triaconta-1(29),2,4,9,19,21,25,27-octaen-13-yl] acetate (Novartis, 135932822)
Link: https://pubchem.ncbi.nlm.nih.gov/compound/135932822
Set type: drug perturbation
Association: gene-drug perturbation associations by differential expression of gene following drug perturbation
Measurement: gene expression by RNA-seq

Increased expression (1):
- FKBP1A (FKBP prolyl isomerase 1A)
